Gene list: Propylthiouracil-625 mg/kg in CMC-Rat-Liver-1d
Species: Rattus norvegicus
Database: Enrichr library DrugMatrix
Set type: genes differentially expressed in rat or human cells and tissues after a compound
Resource: https://ntp.niehs.nih.gov/drugmatrix/

Up-regulated or higher (303):
Abcb6, Abcc2, Abcc3, Abcc4, Abhd14b, Acaa1b, Acaa2, Acads, Acat1, Acox1, Acox2, Acsl4, Acsm2, Acy1, Adh1c, Adi1, Agpat2, Ahcy, Ak3, Akr1a1, Akr1d1, Akr7a3, Alb, Anapc5, Aox1,
Ap2m1, Apoa2, Apoe, ARD1, As3mt, Atp5f1d, Atp5mc1, Atp5pb, Babam2, Bola1, Bola3, Bpnt1, C18h18orf32, C1qbp, C3, Ca2, Cacybp, Canx, Cavin3, Cbs, Cd14, Cdc42, Ces1c, Ces1e, Cfl1,
Cideb, Cisd3, Cldn3, Clu, Cmbl, Cmc1, Cmpk1, Coa5, Col18a1, Comt, Copb2, Cops9, Cox5a, Cpn1, Cpt1a, Cpt2, Crat, Creg1, Csad, Csnk1d, Cuta, Cyb5a, Cyp1a2, Cyp2c6, Cyp2e1,
Cyp2f4, Cyp3a23-3a1, Dars1, Dcakd, Dctpp1, Dcxr, Ddc, Ddit4l, Decr1, Dmgdh, Dohh, Dpys, Eef2, Ehhadh, Eif2s1, Eif2s3, Eif4ebp1, Eif5, Emc10, Enc1, Enpp2, Ephx1, Ephx2, Exosc5, Fech,
Ftcd, Fth1, Gars1, Gclc, Gclm, Gda, Gemin6, Gjb1, Glyatl2, Gpat4, Gsr, Gsta2, Gstm1, Gsta3, Gstp1, Gstt1, Gstt3, Haao, Hadhb, Herpud1, Hikeshi, Hmgcr, Hpn, Hprt1, Hsd17b6, Hspa8,
Hspb8, Hspe1, Iah1, Il1rap, Insig2, Ip6k1, Ipo4, Ipo7, Itih3, Jagn1, Kcnb1, Lamp1, Lgals8, LOC679725, Lrpprc, Macrod1, Maob, Masp2, Mbd3, Mbl1, Mcrip2, Mfn2, Mgat1, Micos10, Mif,
Minpp1, Mlycd, Mrpl14, Mrpl17, Mrpl18, Mrps12, Mrps23, Mrps33, Mrto4, Mst1, Nae1, Ndufa5, Ndufaf8, Ndufb10, Ndufs7, Nedd8, Npm1, Nqo1, Nr0b2, Nr1i2, Odc1, Ola1, Olr1, Orm1, Osbpl9,
Osgin1, P4hb, Paics, Pbld1, Pccb, Pck1, Pdia3, Pebp1, Pgam1, Pgk1, Pgls, Pgrmc1, Pigr, Pigu, Plbd2, Pnpla2, Pc, Pold4, Pole4, Polr2i, Ppa1, Ppcs, Ppif, Ppp1cb, Ppp2ca,
Prdx1, Prdx2, Prodh1, Prps1, Psat1, Psma1, Psma6, Psmb7, Psmc1, Psmc5, Psmd2, Psme1, Ptgr1, Pxmp4, Rack1, Ran, Rangrf, Rbpms2, Reep6, Retsat, Rex1bd, Rexo2, RGD1563521, RGD1564906, Rnf10,
Rpl10, Rpl10a, Rpl12, Rpl23, Rpl29, Rps10, Rps11, Rps15, Rps19, Rps6, Rpsa, Scarb1, Sccpdh, Sdf2l1, Selenbp1, Serp1, Serpina3c, Shmt2, Sigmar1, Slc22a1, Slc22a18, Slc25a10, Slc25a20, Slc25a3, Slc27a2,
Slc37a4, Slc38a3, Slc3a2, Slc48a1, Sod1, Sod2, Spp2, Srm, Srsf5, Srxn1, Ssna1, Stard10, Stbd1, Stmn1, Stmp1, Suclg1, Sult1a1, Swi5, Taldo1, Tbce, Tcea3, Tcp1, Tfam, Timm13, Timm21,
Timm23, Tmem126a, Tmem14c, Tmem176a, Tmem205, Tmem223, Tmem41a, Tmem97, Tmt1a, Tprg1l, Tsku, Tuba1b, Tubb4b, Tubb5, Txn1, Ubqln1, Ugdh, Ugp2, UGT1A6, Ugt2b15, Ung, Usf2, Vdac2, Wbp2, Wdr12,
Wdr83os, Xylb

Down-regulated or lower (297):
Abca8a, Abcb11, Abhd2, Acly, Acss2, Adora3, Adtrp, Aif1, Akap4, Akr1c14, Alad, Aldh3a2, Aldh6a1, Amacr, Amfr, Ammecr1l, Ang, Ankrd13c, Anxa1, Apcs, Apoa1, Apoa5, Apoc1, Arhgef19, Asgr2,
Aspg, Atp5f1a, Atp5f1c, Atp5mc3, Atp6v0b, Avpr1a, Baat, Banf1, Bckdhb, Bri3, Bsg, C1qa, C1qc, C1s, C2, C4bpa, C4bpb, C5l1, Ca3, Calm2, Capn15, Ccdc126, Ccl6, Cd74, Cdc50a,
Cdh1, Cdo1, Cebpa, Cfi, Chst10, Churc1, Cib2, Cisd1, Clpx, Cp, Cpb2, Crem, Csrp1, Cstb, Ctsh, Cul3, Cxcl12, Cxcl9, Cyp2a2, Cyp2c11, Cyp2c22, Cyp3a18, Cyp51, Cyp7a1, Dapk1,
Depp1, Dgat2, Dhtkd1, Dio1, Dnaja2, Dnase1l3, Dram2, Echdc2, Eci3, Eef1b2, Egfr, Enpep, F10, Faap24, Fabp1, Fabp7, Fasn, Fbp1, Fcna, Fdft1, Fetub, Fgb, Flna, Fndc3a, G0s2,
G6pc1, Gbe1, Gc, Gck, Gckr, Ghdc, Gk, Gldc, Glod5, Glul, Gne, Gnmt, Gnpnat1, Grhpr, Gsap, Gucy1b2, Hacl1, Hadh, Hao2, Hdip1, Helz2, Hhex, HIAT1, Hmga2, Hnrnpm,
Hp, Hrg, Hsbp1, HSD3B, Hspa5, Ibsp, Icam1, Idi1, Inhbe, Inmt, Isca2, Itih4, Khk, Pnp, Kmo, Lcat, Ldha, Ldhd, Lhpp, Lipc, LOC100910973, LOC120101643, LOC690768, Lrp1, Lsr,
Luc7l2, Lypla1, Manf, Map2k5, Mgat3, Mgat4b, Mgst1, Mpc1, Mrpl15, Mrpl32, Mrps5, Msmo1, Mtarc2, Mvd, Myh9, Napa, Naxd, Naxe, Ndufb8, Nfe2l2, Nit1, Nit2, Nlgn2, Nme3, Npc2,
Nptxr, Nr1h4, Nrep, Nsdhl, Nt5e, Nupr1, Oaf, Oas1k, Otc, Pabir1, Pah, Pdia5, Pecr, Pemt, Perp, Pfdn5, Pgap6, Pitpnb, Pklr, Plaat3, Plac8, Plbd1, Pmvk, Pon1, Popdc2,
Ppp1r3c, Prodh2, Prph, Psma2, Psmb2, Psmb4, Pts, Pxmp2, Rab11a, Rab38, Rarres2, Rbp1, Rdh11, RGD1309362, RGD1565157, RGD1565889, Rida, Rmnd5a, Rnase4, Rnaset2, Rnf128, Rnls, Rpl32, Rpl6, Rps17,
RT1-Da, Sc5d, Scn4a, Scp2, Sdc2, Sdhb, Sec22b, Sec23b, Selenof, Selenop, Serpina10, Serpina3m, Serpind1, Serping1, Sert1, Skap2, Slc19a2, Slc22a7, Slc25a25, Slc25a30, Slc2a2, Slc34a2, Slco2b1, Smad5, Smagp,
Smim14, Sparc, Srd5a1, St3gal6, Stac3, Stt3b, Sub1, SULT1C1, Sult1e1, Sult2a1, Tacr1, Tagln2, Tars1, Tbca, Tgoln2, Tm4sf4, Tm9sf2, Tmem134, Tmem150a, Tmem256, Tnfrsf9, Tpt1, Tram1, Trap1, Trpm7,
Tsc22d1, Tspan12, Ttc13, Txnip, Tyrobp, Ube2l6, Unc50, Upb1, Uqcrc2, Uqcrh, Urah, Urod, Use1, Usp18, Vegfa, Vps51, Vtn, Wfdc2, Yipf1, Zfand6, Zfp330, Zfp36l1
